Organism: Homo sapiens
Source: Harmonizome dataset LINCS L1000 CMAP Chemical Perturbation Consensus Signatures
Set type: small molecule perturbation
Association: gene-small molecule associations by differential expression of gene following small molecule perturbation
Measurement: gene expression by L1000 assay

Increased expression (241):
CBFA2T3 MMP12 RPS27A RHOB RPS21 ATF5 PLCH2 RPS15A LYRM9 ARF5 CDHR2 ABHD11 PDE9A CAMK1 PCSK1N CASP5 PKIG PHYHIP KLF4 C11orf21 MADCAM1 RPS3A PARD6A SLC25A11 MTF2
DTYMK MEOX1 ATP5F1D MIR124-1HG NFE2 TOP2A OGDHL ADGRG3 ATOX1 ADGRE3 ATP2B3 SCAND1 SNRPF VEGFB USP14 SPON2 MZT2A RPS14 SLC25A30 GRM1 TUBA8 RARRES2 TEX264 LSM4 DYNLRB1
ATOH1 VPREB3 NEURL1 TNFRSF14 RASGRP2 LSM7 CYP4F2 FKBP1B XPNPEP2 SLC24A3 CLDN9 MAFB KRAS EMC9 KYAT3 CXCL3 TPSG1 NSG1 DHRS7B RNF208 RENBP ABCA2 DNPEP MME SNN
SLC66A2 CCN3 LILRA3 AGAP2 MUC2 GPR137 PGCKA1 TSSC4 MMP1 COPS7A ZNF768 VRK3 TRAPPC14 RHOC NADK LIPE CIAPIN1 IL22 ISLR TMEM151B RPS6 ZNHIT1 ASRGL1 CCNB2 HBQ1
TNFSF4 NR2F6 SPEF1 ATP5MF AKR1B10 FAT2 VRTN EPHA1 ARMC9 DEFA5 ACKR3 TMEM176B AKIRIN1 USP20 SCGN WNT2 PPIC BABAM1 KDELR1 FAM149B1 HNF4A DMTN NHEJ1 SLC38A12 A4GALT
MRPS7 FMO1 KDM5D KATNBL1 AOC1 SPRY2 GAREM1 CLDN3 YBX2 EIF2S1 PLGRKT LST1 ATP5MJ NDUFB11 CAMK1D TNFRSF10C STAP2 TUBA1A RNF126P1 C5AR1 ALOX12 RPS15 KCNIP2 BTN2A3P H6PD
AKR7A2 MRPS31 CIRBP ATN1 GEMIN6 C1orf174 CCDC85B HTR2B DSC2 STOML1 RHO SPON1 VPS9D1 GABRD ZMYND10 CLCA1 SPINK4 SPAG11B UROS HR CHST12 EIF2B2 AURKAIP1 SLC67A1-AS CFAP410
ISOC2 STK25 PPP4C RNF187 PHB2 RAB8B RPL22 DSPP CEP43 PDCD6 CSF1R LGALS3BP ZNF148 EBNA1BP2 MAX C21orf91 KRCC1 C1orf56 TYRP1 LDAH UROD MYCL TWF2 ERF SMARCE1
POP7 APOBEC3F FRAS1 RRAGC SLC16A8 ATP7B BIRC5 SNCAIP SFRP4 CMTM6 IFI27 TIMP2 S100G IL1RN CORT ADH5 BLTP2 THAP4 PMAIP1 CASP1 GABRA1 CHD8 SAXO6 BBOF1 CLDN15
PLCB2 PPP2R2D CCL11 PRKAR2B REG1B TRAPPC6A CHP2 HOXD9 SUB1 PALM ARHGAP4 S1PR4 FTL GP5 MLH3 LRRC19

Decreased expression (391):
LRAT, GPR75, DNASE2B, HMBOX1, H2BC5, EPRS1, UFC1, ARHGEF26, C22orf46P, AFAP1, ESRRG, DLX4, NUCB2, NIN, LRPAP1, POU2F3, ADAMTS20, MS4A2, LPAR2, KTN1, RPN2, RBM39, XRCC6, HBE1, PTPN11,
GOT2, SEC14L1P1, BCLAF1, GADD45A, HNRNPA2B1, OLR1, ZNF81, MAGIX, IMPG1, USH2A, TNFSF15, MAN2A1, SMR3A, ERBIN, AGFG2, FCGR1A, BTNL2, DST, JPT2, TMED10, CRTC3, YBX1, EIF3E, ZNF214, STAMBPL1,
ZNF682, BTAF1, POGK, ZNF674, MYO9A, MYH15, DHFRP3, ME1, SMIM14, FAT1, LPO, ELOVL5, EMILIN2, CDK2, MTMR7, UBR2, ACAN, MBTPS1, PGGHG, SYCE1L, EEF1AKMT3, GRK4, RPL23A, RAD21L1, ZNF471,
LUC7L3, AZGP1P1, HDGF, GNAT3, MAGEA4, ITGA10, JAKMIP2, ZC3H11A, UTP18, B3GALT1, UBE4A, KNL1, MORC1, HSD17B4, IQGAP1, RGS13, GNMT, CRYBA1, CDY1, EIF2S2, RAB6A, SLC16A2, SLC11A2, RPS4X, RPL37A,
SF3B1, KRT81, SPAG9, SMR3B, HERC2P3, LIMCH1, PDIA6, SMG7-AS1, TAS2R7, CYP2C19, HNRNPA3P1, RARS2, ARHGEF12, PIP, EZH1, AGBL3, SEMA3E, CST2, EIF4G2, EPB41L5, NPHP1, ACOXL, MYH4, CALCOCO2, DDX1,
RAPGEF2, DGKE, ZNF407, KCNMA1, ZBED4, SCRN3, DDX5, BPESC1, PTGES3, CRISP2, CMKLR2, LRRC31, METTL3, F8, SKAP1, HTN1, PRR4, RPS18, PURG, PLSCR2, PPME1, HEXA-AS1, NONO, CBX1, NACA,
GGA2, TAS2R16, MTRF1L, PAM, COLGALT2, NBR1, CLCA3P, GABRR1, EN1, KCNIP1, PLEKHB1, VENTXP1, TMOD2, TDRD1, SEC23B, LPAR4, RTN4, MYO7B, ACACA, ARCN1, MLH1, TBR1, PPT1, NR2C2, MORF4L2,
CST5, PDCD4, CMA1, BTBD18, KIF2C, DOCK10, RPL41, PLEKHS1, PHOX2A, BLTP3B, GLRA3, RPS23, HCRTR1, KLF8, PDE6H, PRDX1, HTN3, SCAMP3, ROR1, ITIH4, YTHDC2, PDC, SLC35B1, TAS2R8, APOOL,
YME1L1, ARSD, RUNX2, CDK5RAP3, STEAP3, SMIM2, GABRG3, CFL1, PDE12, FAM131B, SNHG3, ATP2A2, CRKL, NTNG1, OR10H2, CYP3A43, OTUD4, NSUN6, FAM168A, AVIL, RANBP2, TNNI3K, ZNF80, TMEM255A, SYBU,
MATR3, ADCY10, KIF26B, SAGE1, KRTAP1-3, FZD3, MUC7, PLS3, SGMS1, HOXA2, CSE1L, PDE6C, HNRNPR, OPN1SW, KRT38, IL2, VLDLR, ATP1B4, CNGA3, MELTF, ITPR2, SCTR, GCM2, CWC25, RPL4,
SH3TC2, HSP90B1, LGI1, PROP1, DNAJA1, ADCY7, CRCP, POLR2B, SPATA6L, PRRC2C, POLR3E, NFE2L1, TUG1, RPS24, PGK1, MSN, MAU2, NME1, IFNA8, NPAS3, TRPC5, SPICE1, NDUFS2, HBS1L, DHX9,
PTPN14, DKC1, EIF2B1, ZNF331, CNPY3, XCR1, RPL32, CYP39A1, PAPOLB, BTF3, MBD4, PRKN, SOX10, NUCLEOLIN, TAS2R3, ZNF480, TNFAIP1, ARF1, RPS25, PRPF3, ZNF573, SCN9A, GALR1, DOCK9, RIC3,
ASCL2, ATXN10, SPTLC3, AKAP6, IL17A, PFDN2, SCUBE3, KCNV2, RING1, SEC63, MCF2L2, SLC1A1, PBOV1, IL10, ZNF254, SCRN1, RPL19, MAPRE1, ATG10, ART3, MAP3K7CL, GTF2H2B, CNGA1, ZNF208, TADA2A,
SLC22A4, DESI1, ZNF239, MTREX, CDC5L, TNP2, LINC01278, CYP4B1, ZNF335, SEMG1, HTATSF1, PITPNB, PRP4K, ZNF41, TOMM20, CYLC2, TMBIM6, DAP3, SSTR2, MOG, TRAPPC11, DRICH1, ZNF675, NRXN3, STAU1,
HSD3B1, GLS2, HAS2, FAM234B, OR3A1, LINC01963, TENM1, NIPAL3, HMGN5, CEP55, NR4A2, CTPS1, IL9, MSX2, CRYBA2, PPBPP2, SMPDL3B, SLC26A4, DMP1, ADAR, TMEM109, XPO1, PAPPA2, ATP13A3, KCNN3,
ZNF334, ZNF532, DCAF13, SRPK1, RPS10, OR2B2, CYLD, TAF7L, ZSCAN32, FAM135A, IL11, ALDH7A1, SPG21, SEL1L, ZNF492, GOSR2

Gene list: BRD-K84710243
